CPC010 PC3 24H-BRD-K05331696-10.0
Homo sapiens, Enrichr library LINCS L1000 Chem Pert

Set type: genes differentially expressed after treatment with a drug or compound
Resource: https://clue.io/

Up-regulated or higher (32):
CCND2 RPS6KA1 GDI2 EPOR APBA1 MAIP1 HLA-DRA PLXDC1 SMG7-AS1 APOE DCAF10 CLN3 ARID1A DDX23 CD81 AKT1 CEP97 ANKRD12 C5 ADH5 ERG CDKN2D CHD7 PTPRC DHRS2
NPC1 HOMER2 EP300 ASF1A RFX1 CYP2W1 CCL25

Down-regulated or lower (40):
FZD1, TPI1, P2RY13, AURKA, ZWINT, ANAPC5, EPS8, ZDHHC6, CNOT7, LHCGR, IPO9, LSR, PLPP3, ALDOA, BIN3-IT1, GOLGA2, TCF3, NPBWR2, FMO2, ARFGEF1, AFM, LRPAP1, CWH43, CLN5, AK2,
NRIP3, PIN1, PMP22, NUP133, MAPKAPK2, CLEC1B, ALDH7A1, MOG, CNOT4, GUF1, CTSE, BMP7, DYRK1B, PIK3C3, DUSP7
